Organism: Homo sapiens
Source: Enrichr library LINCS L1000 Chem Pert
Set type: genes differentially expressed after treatment with a drug or compound
Resource: https://clue.io/

Up-regulated or higher (41):
HSPH1 SDHB RPAP1 DIMT1 IGHM MELK RPL39L GRID2 PTK2B APMAP ERLIN1 LOXL1 DVL1 RITA1 HSP90B1 CIRSR CUL4B CREBL2 CDC14B ECD DECR2 CDHR1 IL16 ADH5 ASRGL1
CCDC30 NOC2L EML3 MPC2 TMEM258 YIPF1 BSPRY ZNF586 EIF3M ATG4B ENPP1 ITGA4 STIMATE MBNL2 DICER1 UBE3B

Down-regulated or lower (33):
ACSBG1, ADCY2, AKTIP, ARID5B, BEND5, BICD1, BMP7, CEP85, COPB2, COPZ1, CXCR5, DHRS2, DPYD, FN1, FPGS, GTF2E2, ISL1, MNAT1, MTCL1, PPP1R26, SMNDC1, SYK, SZRD1, TMEM97, TPI1,
ZNF839, ZNF862, ZPBP, ZRSR2, ZSCAN12, ZSCAN16, ZYX, ZZEF1

Set: CPC006 MCF7 6H-BRD-K81473043-0.35
